CPC004 HEPG2 6H-ouabain-10.0
Homo sapiens, Enrichr library LINCS L1000 Chem Pert

Set type: genes differentially expressed after treatment with a drug or compound
Resource: https://clue.io/

Up-regulated or higher (92):
- AAGAB (alpha and gamma adaptin binding protein)
- ACO2 (aconitase 2)
- ADAMTS7 (ADAM metallopeptidase with thrombospondin type 1 motif 7)
- ADRA1A (adrenoceptor alpha 1A)
- AK2 (adenylate kinase 2)
- AKR1B1 (aldo-keto reductase family 1 member B)
- APOE (apolipoprotein E)
- APOOL (apolipoprotein O like)
- AQP1 (aquaporin 1 (Colton blood group))
- ARHGAP32 (Rho GTPase activating protein 32)
- ARHGAP33 (Rho GTPase activating protein 33)
- ATP2B1 (ATPase plasma membrane Ca2+ transporting 1)
- ATP2B3 (ATPase plasma membrane Ca2+ transporting 3)
- BAZ2A (bromodomain adjacent to zinc finger domain 2A)
- BICD2 (BICD cargo adaptor 2)
- BMP8A (bone morphogenetic protein 8a)
- C11orf71 (chromosome 11 open reading frame 71)
- CA4 (carbonic anhydrase 4)
- CARMIL1 (capping protein regulator and myosin 1 linker 1)
- CCDC30 (coiled-coil domain containing 30)
- CCDC59 (coiled-coil domain containing 59)
- CCL5 (C-C motif chemokine ligand 5)
- CD163 (CD163 molecule)
- CD53 (CD53 molecule)
- CDC40 (cell division cycle 40)
- CDH17 (cadherin 17)
- CDK10 (cyclin dependent kinase 10)
- CDKL3 (cyclin dependent kinase like 3)
- CEP72 (centrosomal protein 72)
- CETN2 (centrin 2)
- CFLAR (CASP8 and FADD like apoptosis regulator)
- CLN5 (CLN5 lysosomal BMP synthase)
- COIL (coilin)
- CTBP2 (C-terminal binding protein 2)
- CYLD (CYLD lysine 63 deubiquitinase)
- DECR2 (2,4-dienoyl-CoA reductase 2)
- DHRS7 (dehydrogenase/reductase 7)
- DLEC1 (DLEC1 cilia and flagella associated protein)
- DRAM1 (DNA damage regulated autophagy modulator 1)
- DTNA (dystrobrevin alpha)
- ECEL1 (endothelin converting enzyme like 1)
- ECPAS (Ecm29 proteasome adaptor and scaffold)
- EIF5A (eukaryotic translation initiation factor 5A)
- FOXI1 (forkhead box I1)
- GABBR2 (gamma-aminobutyric acid type B receptor subunit 2)
- HADHA (hydroxyacyl-CoA dehydrogenase trifunctional multienzyme complex subunit alpha)
- HAVCR1 (hepatitis A virus cellular receptor 1)
- HBB (hemoglobin subunit beta)
- HBS1L (HBS1 like translational GTPase)
- HDAC6 (histone deacetylase 6)
- HLA-DMA (major histocompatibility complex, class II, DM alpha)
- HOOK2 (hook microtubule tethering protein 2)
- IGHM (immunoglobulin heavy constant mu)
- IGSF9B (immunoglobulin superfamily member 9B)
- IKBKE (inhibitor of nuclear factor kappa B kinase subunit epsilon)
- IPO9 (importin 9)
- JPT2 (Jupiter microtubule associated homolog 2)
- KAT7 (lysine acetyltransferase 7)
- KCNMA1 (potassium calcium-activated channel subfamily M alpha 1)
- KCTD5 (potassium channel tetramerization domain containing 5)
- KHDRBS3 (KH RNA binding domain containing, signal transduction associated 3)
- KIAA0319L (KIAA0319 like)
- KIF5B (kinesin family member 5B)
- L1CAM (L1 cell adhesion molecule)
- LAMP2 (lysosome associated membrane protein 2)
- LINC01565 (long independently transcribed non-coding RNA 1565)
- LOX (lysyl oxidase)
- MAGOHB (mago homolog B, exon junction complex subunit)
- MPP3 (MAGUK p55 scaffold protein 3)
- MYO1F (myosin IF)
- NEU2 (neuraminidase 2)
- NR0B2 (nuclear receptor subfamily 0 group B member 2)
- NRIP3 (nuclear receptor interacting protein 3)
- NYX (nyctalopin)
- PKP3 (plakophilin 3)
- PLEKHH3 (pleckstrin homology, MyTH4 and FERM domain containing H3)
- PMS2P5 (PMS1 homolog 2, mismatch repair system component pseudogene 5)
- PRCP (prolylcarboxypeptidase)
- PRL (prolactin)
- PRPF18 (pre-mRNA processing factor 18)
- PRR14 (proline rich 14)
- PRY (PTPN13 like Y-linked)
- PSME4 (proteasome activator subunit 4)
- RPA3 (replication protein A3)
- SMYD3 (SET and MYND domain containing 3)
- SSBP2 (single stranded DNA binding protein 2)
- TALDO1 (transaldolase 1)
- TBC1D1 (TBC1 domain family member 1)
- TNPO2 (transportin 2)
- UBQLN2 (ubiquilin 2)
- ZNF329 (zinc finger protein 329)
- ZNF407 (zinc finger protein 407)

Down-regulated or lower (58):
MELK, CAPNS1, ACTL7A, CLEC16A, PKLR, ASGR2, NPEPL1, ZNF586, ICAM3, CRISP3, CBX8, GAR1, ADGRV1, C6orf62, CLN3, CIB2, CALM1, BLMH, DYNLL1, SESN1, ARPP19, EML3, HFE, CREBZF, ABHD5,
PCBD1, HSPH1, IGHM, ERBB3, ARMH3, BBS7, EID1, RFC2, CALCRL, APOC1, GRIN1, TES, CENPC, HLA-DRA, CPOX, CHIC2, IMPG1, RARB, ELAVL1, BRCA2, LAMA3, AZI2, COPE, LARP4, CREBBP,
CBLB, KXD1, DHDDS, DICER1, DNAH3, ATP6V0C, KRT31, CD81
